Organism: Mus musculus
Source: Enrichr library Disease Perturbations from GEO
Set type: genes differentially expressed in disease samples or models against controls
Resource: http://www.ncbi.nlm.nih.gov/geo/

Up-regulated or higher (297):
Pip4p2, Wfdc17, Tmem71, Tle6, A930006K02Rik, Dnah8, H2-Ab1, AW061096, Cltrn, Rsad2, Ly86, 1500009L16Rik, Rida, Irf8, Ms4a1, Pimreg, Upb1, Aif1, 2810408B13Rik, Zfp65, Necab1, AW112010, Iglc2, Dleu2, Tubb2b,
Serpina3g, Sgms1os1, Ighg, Zfp455, Evi5, Klrd1, Ldhb, Tubb2a-ps2, Gimap7, Gjc1, Gm5141, Fos, Stap1, E430022K19Rik, Ifit1bl1, B4galt4, Cebpb, Hexb, Tmem176b, Iqcb1, Dap, Jun, Eif4e3, H2-T11-ps, S100a11,
Igh-VJ558, Cgas, Frat2, Gpr25, Slc22a3, Zfp503, Pmaip1, Rragd, Otud1, AI790276, Mzb1, Tenm1, Sav1, Apol7b, Dgkh, H1f4, Blnk, Izumo1r, Csgalnact2, Basp1, Rtp4, Il7r, Parp12, Rnf125, Ptgr1,
Gvin1, Gimap5, Selplg, Ppp1r35, 4833403J16Rik, H2ac18, Dynlt5, Adamdec1, 1810013A23Rik, Spats2, Igtp, Alox5ap, Bambi-ps1, Hebp1, Reep5, Gbp6, Plekha8, Pink1, H2-Ob, Gadd45g, Apobec3, Gatm, Ifitm3, Gimap4, Erdr1x,
Gbp10, Rbpms, Art2a, Ifi27l2a, Bcat1, Ighg2b, Mcub, Dok3, Smpdl3a, Tubb3, AI447881, Slfn2, 4930550C14Rik, Jchain, Egr3, Rdm1, S100a10, Cfap144, Hspa1b, Tut4, Qser1, Clec7a, B3gnt5, Lrr1, Gstt2,
Ampd1, Cdc42ep3, 1700097N02Rik, Eif4ebp1, Mid1, Rhoq, Igkj1, Ehhadh, Lratd2, Eeig2, 2810047C21Rik1, Drc12, Pigf, Chaserr, Esm1, Cmah, H2-Q7, Tead2, Snca, Bex3, Ccdc185, Mpzl2, Ccdc88a, Dgkg, Zfp760,
Cd74, Gabarapl1, Armcx3, Ly6d, Msc, 2900026A02Rik, Retreg1, Dynlt2b, C030013G03Rik, Ms4a4c, Ephx1, Iglc3, Tjp2, Lgals1, Tceal9, Dennd3, Plaat3, LOC100038947, Oaf, Tuba1a, Zfp874a, Slc28a2, Kcnmb4, Ggh, Tmem237,
Ube2l6, LOC100504837, Mcoln2, Gimap8, Dgkeos, Yy2, H2-Aa, Nlrc5, Gbp3, Fhl2, D930003E18Rik, Cyp39a1, Ndrg2, Prxl2c, Syde2, Ell2, LOC433053, Gzma, Sap30, Slc26a10, S100a6, Clec4n, Scara3, Irf9, Tmem252,
2610524H06Rik, Ifi27, Gmfg, Ifi30, Anxa5, Gpc1, D430041D05Rik, Ift80, Hunk, Fpgt, Gbp2, Trgv4, Plcxd2, Oas1a, Batf3, Dusp1, Slc15a2, Cmpk2, Klf2, Zfp108, Dsp, Gm7334, 2610021A01Rik, Spib, Acyp2,
Cd83, Cnksr3, Gpr83, Pou2af1, Cxcr5, Cnn3, Slc23a4, H2-T13, Ifitm1, Tgtp1, Hmgcs2, Bex1, Vcpkmt, Slpi, Iigp1, Ms4a6b, Khdc1a, Gm9706, Fcgr4, Il21r, S100a4, Ifih1, Tex15, Tubb2a, H2-Eb1,
Fpr2, Nr3c2, Fcgr3, Hacd1, Igkv8-30, Itgb7, Fcer1g, Tspan2, Ighg1, Rag2, Serf1, Ifit1, Bcl3, Poglut3, Il3ra, Plac8, S100a13, Ly6a, Egr2, Klc3, Cd79b, Ccl24, Tceal8, Rcn1, Cdc25b,
Adss1, Ptpro, Rapgef3, Lilrb4a, Rtkn2, Nln, Cym, Pdlim4, Cd9, Ccdc90b, Gm11346, Cytip, H2-DMb2, Cd69, A730056I06Rik, Stfa2l1, Serpine2, Lgals7, Pkp3, Ctla2b, H2-T18, Crhbp

Down-regulated or lower (303):
Slc25a13, Atosa, Gm266, Cntln, 9630010G10Rik, Slc35g1, Ddc, Shld2, Dusp4, AF366264, Pla2g7, Ano10, Mxd4, Naip2, Mtmr10, Sh3gl3, Nefh, Prtg, E330018D03RIK, Pdgfrb, Gm8221, Pbx3, Nprl3, Tsc22d1, Tulp4,
Slc35e3, Fjx1, Prag1, 1700052K11Rik, Med27, Gm38457, Dars2, Cdk5rap2, Coro2a, Cibar1, Dusp6, Bend3, Ubtd2, Wdr41, Traf3ip2, Adam19, Rec8, Suox, Smco4, G0s2, Apol7c, Eid2, Rhd, Gnb4, Gcfc2,
Col27a1, Itgal, Matn2, AI661384, Dancr, Rasl11b, Tet1, Abcb1a, Rundc3b, Zcchc7, Spo11, Bend5, Tmem80, B230214O09Rik, Ccn4, Kctd9, Stab2, Cep15, Atp7a, Fam43a, Fam120c, Adgrg5, AI195381, Il22, Zswim7,
Rab26os, 8430437O03Rik, Sh2b3, Nlrx1, Hdac6, D1Ertd564e, Nfil3, Mansc1, Synrg, A630038E17Rik, Apol8, Arap1, Lef1, Jdp2, D9Ertd306e, Taf9b, P2rx1, AI503316, Slc45a3, Tex2, Itfg1, H6pd, 9230104K21Rik, Rpap2, Ccnd1,
Copg2, Etfrf1, Stard10, Socs3, Appl2, Itga9, Pigl, Pkdcc, Klhl42, 3930401B19Rik, Snn, Naip6, Crtc3, Slc25a45, Ankmy2, 4632427E13Rik, Naip5, BC048403, Slc36a4, Dnmt3a, Zgrf1, Sipa1, 4432414F05Rik, Rapgef2, Tnk2,
Osbpl2, C130045F17Rik, Hgsnat, Slc10a3, Mirlet7d, Polr1b, Mirt1, Snhg3, Slc25a33, Tcstv3, Ddit4, Plxnd1, D030029J20Rik, Olfml3, GM20034, Meak7, Slc2a9, Lpin1, Lsp1, E430014B02Rik, Haghl, Adamts20, Lmo4, Cog6, Trp53i11,
Wnt8b, Zfp11, Reno1, Cers4, Slc6a20a, Tmem170b, Abr, 2010315B03Rik, Parm1, AI451458, Zfp950, Snhg4, Per1, Btg2, Atxn2, Actn1, Pus3, Tmppe, Grin2c, Cd6, 9930012K11Rik, Mrm3, Tab3, Sall2, Rdh13,
Nrp, Ndst2, Gmpr, Usp2, 1200015M12Rik, F13a1, Tespa1, Rcl1, Pglyrp2, Lime1, Ctnnd2, Tacc2, Kel, Mn1, Bmp7, Snhg10, Sdc4, Tex52, Xlr4c, Zcchc2, Ptk7, GM19614, Tmbim1, Fyn, Rrn3,
Uaca, Lipo1, Gemin5, Atp6v0a2, A130012E19Rik, Stk26, Traf3, a, Ptpn9, 4833438C02Rik, Fbxl4, Rnpc3, Gpat3, Zfyve21, Pagr1a, Rnf157, Scd2, Neat1, Lpar4, Snrk, Pdlim2, Rap1gap2, Ckb, As3mt, Laptm4b,
Xist, Got1, Adi1, Wdr89, E430024C06RIK, Pakap, Tmt1b, Abcb1b, Edaradd, Tax1bp3, Afdn, Nebl, Ace, Gm9958, Myl10, Fbln2, Cd37, Clip1, Grik1, AW011738, Dtwd2, Gm10336, Scn2b, Arhgef10l, Usp18,
Elavl4, E030016H06Rik, Pik3r3, Fhit, Tns3, Gm13012, Miso1, Net1, Lipa, AI450353, LOC100503186, Ppp1r3b, Tet2, Gemin4, Hsd11b1, Klhdc1, A630072M18Rik, Trbv1, Zfp783, Nrarp, Fam120aos, Tbc1d2b, Pxmp4, Inpp5e, Ctla4,
Abitram, Slc35b2, Clybl, Rorc, Acan, Lgals3bp, Ctsg, Parp11, Sipa1l1, Ccdc134, Gfra1, BC059841, Vmn2r84, Cyb561, 2010004M13Rik, Fuom, Gk5, Dcun1d4, Ctnnb1, Ift70a1, Thnsl2, Cox7c, A630026N12Rik, Cpm, Cpeb1,
Zfp207, Mpo, BC100530

Set: Leukemia DOID-1240 mouse GSE44025 sample 482
Study: GSE44025
